Organism: Homo sapiens
Source: Enrichr library LINCS L1000 Chem Pert
Set type: genes differentially expressed after treatment with a drug or compound
Resource: https://clue.io/

Up-regulated or higher (112):
AAGAB, AASS, ABCA1, ABHD6, ADCY2, AGRN, AKAP13, AKAP9, AKT3, ALDOB, ALOX5AP, AMT, AMZ2, ANKRD12, APOC4, ASGR2, ASH1L, AURKA, B3GALT1, BCL7C, BNC2, BRCA2, BSPRY, CACNA1I, CACNB2,
CAPRIN1, CASKIN2, CCKAR, CCR1, CD40, CD7, CD81, CD93, CDHR1, CDV3, CEP76, CEP97, CGGBP1, CLN3, CPD, CPSF4, CRBN, CREB1, CYLD, CYP2J2, DDX18, DEXI, DICER1, DNAJC9, DTL,
DVL1, EIF2B3, EIF6, EP300, EPHA3, ERAP1, ERGIC3, ERLIN1, FN1, FUT1, HSP90B1, HSPH1, HTR5A, IFT122, IGHM, IL6ST, INF2, ING1, INVS, ITGA4, ITGA8, ITPR1, KCNJ12, KDM3A, LOC1720,
LOXL1, LSM14A, LYRM1, MELK, MOG, NR0B1, NR0B2, NREP, NSDHL, NVL, OR10J1, ORC1, P2RY13, PHGDH, PKIG, PLCE1, PMAIP1, PMM2, POLD4, PROS1, PRPF18, PTK2B, RBM48, REEP4, RNF34,
SH3BP5, SMC1A, SYNGR3, TADA3, TBC1D1, TJAP1, TMCO1, TMEM258, TNFRSF11A, VPS26C, WASHC3, YME1L1

Down-regulated or lower (73):
ABCG1, ACO2, ACTB, ACTG1, ADAM17, AKT1, AP1M2, AP3S2, AQP1, ARHGAP33, ASAP2, ASMTL, ATRX, BABAM2, BEX4, CALCB, CAPNS1, CASP10, CCDC33, CCDC40, CDH2, CHRNA3, CHTOP, CLDN7, COCH,
CPSF7, CTNND1, DPT, DPYD, DTX2, EHD2, EIF5A, EPB41L1, ERVMER34-1, FAM162A, FLOT1, FNDC4, FSTL3, FUT9, GABBR2, GATA3, GOLPH3L, GPR161, GPRASP3, GTF2H2B, HAVCR1, HCN2, HTR3A, MFNG, MTMR2,
PGRMC1, PLPP3, POP4, PPP1R17, PTPRJ, PUF60, RASGRF1, RETREG2, SEC61A2, SKP1, SLC39A4, SNTB2, SOX4, SPR, TMEM109, TNFRSF4, WDR83OS, WIPF2, ZNF132, ZNF862, ZNF91, ZSCAN12, ZYX

Gene list: CPC004 HCC515 24H-ch 55-10.0
